Organism: Homo sapiens
Source: Enrichr library LINCS L1000 Chem Pert Consensus Sigs
Set type: genes differentially expressed after treatment with a drug or compound
Resource: https://maayanlab.cloud/sigcom-lincs/#/Download

Up-regulated or higher (246):
LUM, RORA, PPP2R3C, KLF11, DDAH1, MARCKS, FUBP1, FOLR2, APOB, MMP11, SERPINE2, CCN3, MAB21L2, HMGCS1, PAM, TLE1, DHRS9, SLITRK5, XCL1, SLC33A1, HLA-DPB1, SERPINB6, PEX11A, TMT1A, EPHA3,
LAMP5, MXRA7, SEC62, KIF20A, FCRL2, GZMK, FGF13, ABCC5, ZFP36L1, HMGB2, SLC6A14, PRPH, APOC2, COL3A1, TSPAN4, CHN1, PDIA4, ADAM28, PCTP, DDIT3, NDRG1, FABP4, NDFIP1, CX3CL1, ROPN1B,
TOM1L1, DNAJB6, NUP85, CCL5, PDGFD, TNC, CAST, HLTF, HSPA13, TMEM41B, NRIP1, UGCG, SELENOP, ALB, TMEM176B, GCLC, RAB2A, RNF19A, CTSG, TPBG, IKZF1, FCER1G, ARG1, SPINT2, IL18RAP,
CHSY1, MEA1, KPNA6, NFE2L1, BLNK, REG3A, APOC3, PENK, THY1, MICAL2, C1S, HHEX, ARL4A, RBM34, EBAG9, RSRC1, EPCAM, HLA-DOB, OAT, PLEK, RNASE3, TNFSF10, HNRNPA3, INHBB, ENPP2,
ADD3, IPO5, CD36, TGFBR2, HNRNPH1, VCL, RIT1, EXT1, GSAP, UGT2B28, GCA, FAP, VWF, ATP6V0E2, IRF8, HLA-DQA1, CIAO3, IGFBP5, UGDH, RGS5, NPIPB3, TIMM22, PNMA2, AKR1C2, MGAM,
MAP2K6, SCD5, KLRK1, ZNF512B, PROM1, JAM2, POLG2, ALDH1A2, PLSCR1, PLXNC1, RGS16, ADAMTS5, GPD1L, TAPBP, APOA1, HLA-DMA, TSPAN7, PAF1, CANT1, PER3, OGA, TFPI, DGKD, ITGB1BP1, RBMS1,
NEDD9, TMEM38B, MYH11, DPM3, TRIB2, MAN2A1, CXCL12, RCAN1, IFNGR1, CDC42, CD55, CDK5RAP3, SUPV3L1, VAMP2, SRPX, P2RY13, DYNC1I1, VCAM1, CLDN4, AKR1C3, SKAP2, ZFAND6, NEFM, GEM, IDI1,
COL15A1, DHX40, GPC3, AKR1C1, PRR15L, ARMCX6, RAB32, PLAAT3, EDN3, RRP8, PTBP2, ADAT1, ANGPTL2, CD8A, SV2C, ARHGDIB, GABBR1, HSPA6, A2M, LRRC17, WDTC1, F13A1, TBC1D9, TIMP3, PLAT,
DNASE1L3, DDX21, HLA-DPA1, CSRP2, DDX42, SH3BP4, FBN2, GSDMB, GPATCH8, CXCL14, FST, CPQ, CX3CR1, CBR4, ITGAE, SORT1, PLS3, FZD6, SERPINF1, KRT10, CSF2RB, SPARCL1, OSBPL10, VAT1, PRPF4,
ID4, CDK14, SDC1, GOLGA8H, CNDP2, FABP1, BEX1, CLEC2B, NCALD, GSTM3, RAP2B, PLXNA1, CD209, SNAI2, MYBL1, REG1B, CCN1, EMP1, SPINK4, RADX, NOL11

Down-regulated or lower (247):
TLE2, COL16A1, FBXO2, ACTN1, MAGEA6, SLCO4A1, PAPSS2, SOX9, NKX3-1, CSGALNACT1, SLC25A3, DMXL1, TFF1, SH3TC1, AXL, IDH2, ADIRF, EFEMP1, ITPRID2, CYCS, GPX1, EXPH5, TRAF3IP2, AGR2, SLC15A3,
DYNLL1, SCAF11, SPOCK1, ALDH2, DLD, DSE, ADI1, STK26, TLR4, TJP2, WASHC4, TSPYL1, CD40, SIM2, SCG5, PSAP, TRIAP1, MAF, RAB20, RRS1, CYP4B1, KLK3, NFIB, PTPRN2, MAN1C1,
PCBP1, IMPDH2, TACC1, IDO1, PRDX2, RAPGEF2, CCND2, FMOD, NQO1, HSPA8, COX7A1, AQP3, ARMCX1, DHRS7, PLEKHM1, MTCH2, HMGA1, CLDN10, WIF1, NFE2L3, FERMT1, JADE2, COXFA4, FAM107A, VCP,
DMD, PTER, SLC1A1, MSMB, NEBL, TFAP2C, SLC4A4, FGFR4, ATRX, LDOC1, BSG, VIPR1, TIMP1, DKK3, NR4A2, UCHL1, DDX3X, KMT5B, RPS27L, SLC25A6, DUSP5, ABAT, SIK1, ATF3, NSFL1C,
GCH1, ECHDC2, PDE4A, MPC2, VRK2, PWP1, SAP30, CHRDL1, KIAA0753, EGR3, ASH2L, PSD3, SFTPA2, SIK3, FCN3, PCLAF, LAMP3, KLF6, MPO, ADA, DNTT, ST6GALNAC2, CRYAB, FDX1, DAPK1,
USP6NL, MAGEA3, FGFR3, RAB9A, SLC43A3, TYMS, ATP5MG, SLC26A2, CHI3L1, ATXN2, PSMB4, TSPAN8, ST6GALNAC4, LIMA1, TOB2, TIAM1, CLNS1A, VDAC1, CYFIP2, PLIN2, DOCK4, FN1, TBC1D2B, NXN, COMT,
ACP5, TPCN1, IGLL1, PLA2G2A, GALC, KLK8, NOTCH1, ALOX5, TIMM8B, C5AR1, APBB2, PDE4DIP, CD82, CST6, PCNA, ZKSCAN1, RFTN1, LIMCH1, UBE2S, MRPS30, DHRS2, RETREG1, AFF1, RAB13, DUSP2,
HMGCS2, BAX, DIXDC1, NAT1, TGM2, MN1, SSBP2, SCGB1A1, GAS1, ETS2, PGC, RCBTB2, GATA6, KRT13, KCNN3, IL1R2, CHPT1, LHFPL2, CDC42EP4, SLC39A8, CCNG1, CLIC4, TMPRSS3, TSC22D1, DSTN,
SYNPO, GALNT7, COL9A3, PLBD1, GNA15, CD1E, RPAP3, ZNF586, EGF, CCDC86, NEFH, PIEZO1, TUBB4B, UBQLN2, E2F2, JAG1, CXCL5, CRCT1, ZMAT3, FOXO1, TBC1D8, ACOX2, MAL, OXA1L, PNKP,
SYT1, CD9, TAGLN2, LSM1, PUDP, PPP2R5E, COBL, COL4A5, SPRR3, MT1M, CYP24A1, PEBP1, IKBKE, TPPP3, MYB, CRK, TPD52L1, RHOD, PSCA, BIN1, CPT1A, KCTD14

Set: Bromodichloromethane
